# Flunarizine-126 mg/kg in CMC-Rat-Heart-1d

Organism: Rattus norvegicus
Source: Enrichr library DrugMatrix
Set type: genes differentially expressed in rat or human cells and tissues after a compound
Resource: https://ntp.niehs.nih.gov/drugmatrix/

Up-regulated or higher (372):
Timm10, Cox8b, Ppp2cb, Hao2, Mrps9, Atp5f1c, Klc1, Ccdc167, Mrps25, Tmem204, Actn2, Derl1, Nedd8, Psenen, Uqcc2, Prph, Rpl32, Cox7b, Pdhx, Rnf10, Wipi1, Mfn1, Rpl35a, Pyroxd2, Glul,
Anapc15, Nedd4, Plbd2, Atf3, Lamtor2, Ptgr2, Eif3g, Rpl29, Ptpa, Anpep, Ldb3, Rrp7a, Rps3a, Coq7, Ramp2, Bag3, Eva1b, Immt, Acot13, Lage3, Carhsp1, Stn1, Trim72, Hip1, Rtn2,
Tagln2, Hypk, Ptp4a3, Gadd45a, Uqcrh, Etfb, Vps51, Ehd2, Ndufb5, Rheb, Lgals1, Grpel1, Rps11, Fibp, Ctnnal1, Cox19, Usf2, Armcx2, Adsl, Asic3, Habp4, Abcf2, Dnajc8, Pitpnb, Neurl2,
Rapgef5, Arl8b, Sh3bgr, Cuta, Hadh, Hddc2, Mrps28, Clns1a, Sesn1, Emc3, Acat1, Med1, Tacr1, Cyb5b, Brox, Ndufb8, Apoo, Slpi, Bhlhe41, Mybpc3, Bud31, Sod1, Selenom, Btf3, Mrpl4,
Ndufs7, Wdr1, Prxl2b, Tnni3, Ivd, Hk1, Ldhal1, Cdv3l1, Capg, Obscn, Btg2, Amfr, Inhbe, Acta2, Mrfap1, Macrod1, Hcfc1r1, Sts, Cox14, Bpnt1, Psmd12, Gpcpd1, Dnajc15, Cops9, Acaa2,
Mlycd, Fabp4, Kmt5c, Mrpl53, S100a16, Pdlim3, Cstb, Mrps16, Ube2b, Pi4ka, Nme2, Smap2, Iqsec2, Adra1b, Ndufa10l1, Uty, Pdlim1, Rnaset2, Eef1b2, Cisd3, Atp5f1a, Trak1, Snrpb, Klf9, Tpm1,
Ccl5, Rps8, Rps17, Anapc5, Mrps35, Kcna2, Psma6, Pcca, Itgb1bp2, Srgn, Fam162a, Eif4ebp1, Ndufb7, Clu, Psmb4, Ccdc141, Ibsp, Dhrs7c, Fn3k, Dnpep, Dnlz, Commd8, Atp5mf, Fahd2a, Fbxo22,
Cops6, Hrc, Tmem9b, Gclm, Anapc11, Scp2, Myl3, Psma4, Gatad2b, Tmem126a, Herpud1, Casq1, Scn7a, Tfam, Adamts1, Bsg, Mrps5, Pklr, Trex1, Xirp1, Dgcr6, Wbp2, Slc25a30, Spink8, Pmpca,
Coq3, Tpd52l1, Ubxn6, Mrpl28, Gstp1, Plaat3, Eif3h, Rps7-ps20, Tgoln2, Dhrs11, Aldh6a1, Ap2m1, Clpx, Acadl, Alas1, Csrp3, Gbe1, Ap1ar, Mrps24, Nrep, Mrpl32, Ndufaf3, Mrpl30, C7h8orf82, Luc7l2,
Nexn, Sertad2, Serf2, Col6a3, Phyhip, Naxe, Arhgap8, Hmgn1, Ttn, Hspa8, Vps29, Sars1, Idh3g, Mrps12, Atp6v0b, G3bp2, S100b, Fbxw5, Acadvl, Marchf6, Cisd1, Tnfsf12, Rbbp7, Sdf4, Tcf4,
Ran, Pts, Lypla1, Mrps23, Tarbp2, Gpihbp1, Atp1b1, Mtx2, Cr1l, Gspt1, Sh3bgrl3, Ccng1, Slc4a1ap, Armc10, Psmd4, Itpa, Adamts9, Pofut2, Laptm4b, Cxcl11, Ttc7b, Pdk2, Ifngr1, Lamb1, Tnfrsf12a,
Plec, Mmp14, Pacc1, Ttc1, Folr1, Psmb3, St3gal5, Eif5, Mxd4, Sertad1, Vegfb, Plpp7, Fkbp5, Alpk3, Vamp5, Washc3, Tomm20, Timp4, Tbca, Serbp1, Tcp11l2, Ap1s2, Fh, Hprt1, Sgcb,
Tsc22d1, Akr1b1, Ccdc28a, Lynx1, Gpx3, Pabir1, Jtb, Gadd45gip1, Sar1b, Decr1, Cept1, Spop, Adora3, Cd74, Mrpl16, Etf1, Mrps33, Nptxr, Pdp1, Mdh2, Mrpl43, Suclg1, Rps20, Stmn1, Higd2a,
Cpt1b, Tspan12, Mrps27, Unc119, Hmbs, Echdc2, Park7, Urod, Csnk1d, Ndufa3, Lgals3, Ldhb, Msrb1, Cox5a, Hccs, Ctla2a, Cfl1, Prkar1a, Fuom, Id1, Mrps14, Aqp7, Usp2, Cavin3, Ndufs6,
Psmc2, Mrpl42, Gsta2, Mrpl45, Vegfa, Mob4, Atp5f1d, Abra, Eef2, Pxmp2, Inha, Ca14, Fundc1, Rexo4, Asah1, Lmcd1, Rpl6, Ndufs2, Doc2g, Hhatl, Usp14, Ndufv2

Down-regulated or lower (228):
Abi3bp, Ackr3, Acsl1, Acta1, Ahdc1, Ak3, Alas2, Ankrd10, Ankrd9, Anp32e, Anxa1, Anxa5, Apoe, Araf, Arid2, Atp5mc1, Atp5mc2, Atp5mc3, Atp5pb, Bmal1, Bri3, Btbd1, Bzw1, C17h6orf62-ps1, C1h19orf12,
C1qbp, Calm2, Calm3, Casq2, Cav1, Cavin1, Cbx6, Ccn2, Cd36, Cd48, Cep85, Cfap20, Cggbp1, Churc1, Cidea, Ckm, Clic4, Cltc, Col4a5, Copa, Cox6a2, Cpeb4, Cs, Csrp1, Ctbp1,
Cxcl12, Cxxc5, Cycs, Dcn, Dek, Dennd5a, Dkk3, Dlat, Dlc1, Dnaaf9, Dsp, Dstn, Dyrk2, Echs1, Eci3, Egln1, Egln3, Eif4a1, Eln, Ewsr1, Fam111a, Fat1, Fblim1, Fermt2, Fhl1,
Fhl2, Flna, Fndc3b, Fth1, Fyttd1, G0s2, Gar1, Gask1b, Gdi2, Gfpt2, Gja1, Gnb1, Golga7, Gpc1, Grn, Gyg1, Hacd2, Hadhb, Hipk1, Hltf, Hmga2, Hmgn3, Hnrnpa1, Hspa5, Iftap,
Igfbp3, Igfbp5, Igfbp6, Isg20l1, Itgb1, Itm2c, Kank1, Kansl2, Kat2b, Kcnt1, Klf4, Ldha, Lhfpl6, LOC690109, Loxl1, Ltbp4, Mat2b, Mcrip2, Mef2a, Mfap5, Mgp, Mif, Mims1, Mlip, Morc3,
Mrps15, Mtus1, Myh11, Myh9, Ndufa5, Ndufaf8, Ndufb10, Necap1, Nek7, Nlgn2, Npm1, Nsmce2, Nudt4, Osbpl9, P4hb, Pdcd2, Penk, Pfkm, Pgam1, Pgk1, Plekhb2, Pln, Plpp3, Plrg1, Pmp22,
Pnrc2, Poglut3, Pole4, Popdc2, Postn, Ppfibp1, Ppm1b, Ppp1cb, Ppp1cc, Ppp1r3c, Ppp2ca, Ppp2r1b, Prps1, Rab11b, Rack1, Rbm39, Rcan2, Rela, RGD1561181, Rhot1, Rmnd5a, Rpl10, Rpl10a, Rpl23, Rpl39,
Rpp30, Rps15, Rps19, Rpsa, Rtl8a, S100a4, Sdcbp, Sdhd, Selenof, Selenop, Selenow, Sert1, Slain2, Slc25a3, Slc2a4, Slc38a2, Smad5, Smpd1, Snx3, Sorbs2, Sparc, Sparcl1, Spcs3, Sptbn1, Src,
Srsf5, Sulf2, Tagln, Tcp1, Tfrc, Thada, Timm17a, Tjp1, Tmed2, Tmed7, Tmem65, Tmpo, Tns1, Tomm22, Tpm4, Tppp3, Trpc4ap, Tspan3, Tuba1b, Uqcrc2, Uso1, Vdac2, Wls, Xpo7, Ybx1,
Ythdf3, Ywhah, Zfp36l1
